Gene set: TSPAN7
Species: Homo sapiens
Database: Harmonizome dataset LINCS L1000 CMAP CRISPR Knockout Consensus Signatures
Description: tetraspanin 7. The protein encoded by this gene is a member of the transmembrane 4 superfamily, also known as the tetraspanin family. Most of these members are cell-surface proteins that are characterized by the presence of four hydrophobic domains. The proteins mediate signal transduction events that play a role in the regulation of cell development, activation, growth and motility. This encoded protein is a cell surface glycoprotein and may have a role in the control of neurite outgrowth. It is known to complex with integrins. This gene is associated with X-linked mental retardation and neuropsychiatric diseases such as Huntington's chorea, fragile X syndrome and myotonic dystrophy. [provided by RefSeq, Jul 2008] (NCBI Entrez Gene Database, 7102)
Link: https://ncbi.nlm.nih.gov/gene/7102
Set type: gene perturbation
Association: gene-gene associations by differential expression of gene A following perturbation of gene B
Measurement: gene expression by L1000 assay

Increased expression (249):
CXCL9, DNAJA3, GNAS, ID1, KRT7, SLC38A1, CD40, PON3, CXCL13, NMU, GNA11, PDGFC, CPE, ADGRF5, TSPAN13, MYBL1, ARNT2, PRDX2, KIF14, JCHAIN, CXCL10, PLA2G4A, MET, TGFB1, LRP5,
CRK, AZGP1, TENT4A, LIMCH1, BST2, NXN, BRD4, CHI3L1, CLGN, RGCC, USP13, ATAD2, CTNND1, CLDN4, CDC20, COL4A3, PTK2, CXCL11, RAD23B, SFTPB, NKX2-1, CDC34, UBE2S, GNG11, DCAF10,
ZHX2, ESM1, TIMP1, BTBD3, LAPTM4B, ZNF91, HHEX, DGKZ, HOPX, PIEZO1, PLAAT1, FAM120A, PMM2, RBM38, SFTPD, TIMP3, DEPDC1, NAA15, DVL1, EXT1, HIRA, CA2, OSBPL10, CHAC1, MYO5C,
FASN, GBP1, IFRD2, CUL1, NR2F1, GNAO1, CHKA, PDAP1, PRKCZ, CCNL2, GZMA, ABHD17A, FLT1, FASTKD3, ISG20L2, ZNF395, PDE10A, GIMAP6, PDZD2, RAB31, PRSS8, PLN, SEMA3C, ORC1, LDOC1,
AKAP8L, TMEM259, MRPL12, MOGS, KRT18, SLCO4A1, TMEM204, BSG, GZMK, RFTN1, MEST, LY6E, H1-0, PTP4A3, TFAP2C, TIMM13, G6PD, ACVR1, MRPS12, CD55, TLE2, SDF4, FIS1, DAP, KCTD14,
CD52, KLHL23, MGAT4B, SPTSSA, IDO1, SLC35E1, PHACTR2, INPP5A, COL4A6, HNRNPA0, DSE, DDOST, GTSE1, SDC4, ANOS1, SMCHD1, KANK1, NFIB, FAM13A, CLEC2B, KLHDC3, RNF130, KCNK3, SLBP, CUX1,
NDNF, TRIB3, PAFAH1B1, PRUNE1, CXCR4, WASF1, RYR1, EDRF1, ACP5, TMT1A, PTGIS, KRT19, KLF13, DNASE2, POU2AF1, FUT1, SLC6A8, TMEM158, DOCK4, KCTD5, KCNS3, CYP4B1, EIF2AK3, PAK1, PLEKHM1,
FBXO21, MAGEA3, BANP, MTHFD2L, NEAT1, CCR2, NUCB1, SOWAHC, CACNA2D2, SLC27A6, XIC, PDIA3, MARCHF6, SCNN1A, IL13RA2, FCER1A, CDS1, AKAP1, ADGRE2, TACSTD2, MYBPC2, CCND1, KLK5, ST18, BCHE,
NRGN, HPCAL1, PLEKHO1, EHBP1L1, SUSD5, KDR, TESK1, GANAB, TSC22D1, CPVL, TACC3, SOCS1, RNF126, DDAH1, NDC80, TRIM14, UXT, GTF2H4, ZNF12, SDHAP1, SUB1, NIT1, HACD3, PBX1, TFAP2A,
EIF3B, CITED2, MARCHF7, MAEA, RAD23A, H2AX, PAXIP1, RAB13, SQLE, APMAP, ARMC1, C2orf68, PCMTD2, MCUB, ANXA3, INTS1, WASHC5, ACTN4, KCNG1, MMP2, RNF139, MGRN1, PDE4A, CAPZB

Decreased expression (249):
TUBB2A, CXCL8, PI3, TFF3, MARCKS, S100A7, PITX3, GPX2, FABP5, RALB, FCGBP, SERPINB2, TCN1, STEAP1, HOXB7, DDX11, SNX11, IGFBP5, MEIS1, RGS4, S100A9, LCN2, KRT6A, MAB21L2, GLOD4,
PLA2G2A, TRIM29, ADM, CDH2, COL6A3, DAXX, BAMBI, FAR2, AKR1B10, CLDN10, MAL, CREB3L1, CEACAM5, SRPX, AHNAK2, TFF1, SPRR3, KLF4, SPRR2B, CSTA, CHRNA3, DEFB1, AHNAK, ANXA2P2, RCAN1,
FAM171A1, CASP2, PHLDA1, TUBB2B, S100A10, MMP12, KRT5, OLFML3, SAT1, COL5A2, ANK2, OPHN1, TPPP3, CXCL5, C14orf132, SATB2, AGTR1, COPZ2, HSPA2, SPINK5, PAMR1, DRC9, ENO2, TNC, HAL,
IFI27, SERPINB3, KRT6B, MUC5B, MAFB, CASP7, CLTB, CNTN1, MBD1, LGALS9, SLC12A2, F3, COL1A1, DNMBP, FGFBP1, CEACAM7, PRPH, SPRR1A, CHEK2, LY6D, LEFTY1, CARMIL1, TCTN2, GPR137B, EPHB2,
ADAM28, ANXA5, TYRP1, PRAME, RIMBP2, CRIP1, LASP1, CALML3, MMP1, IKBKE, LRP4, SLC2A3, GLUD1, GAS7, TYR, KLK6, CXCL3, TMEM176A, CRYBG1, MT1X, AMACR, REG1A, SPRR1B, SERPINB4, NRN1,
TXN, TIMM22, PMEL, LGALS4, SERPINE2, FOXD1, KLK11, ASXL2, AQP3, COL5A1, IL2RG, PLP1, LGALS3, SPON1, MX2, BEX1, KLK10, TCF7, ADGRE1, CXCL1, UCHL1, SCD5, XBP1, CDH17, DLK1,
ACVR1B, BATF3, S100A11, ARHGAP32, MYO1C, KIFAP3, SMC1A, GUCY2C, DMD, ACKR3, ERAP2, MAP4K4, MYB, CTNNB1, DEFB4A, TMEM14A, FEM1C, UBE2A, TREM1, HACD2, ARHGAP26, DHRS9, TARBP1, MEN1, MAP2K6,
APOC2, GPA33, PIR, HSPA12A, ATP10B, RAB6B, TSPAN8, DDX21, RPP40, ABCA1, F2RL1, PLSCR4, LAMC2, TNFAIP3, STMN2, SMAGP, DDAH2, DOK5, STC1, CLCA1, NAMPT, ZEB2, TRPM4, CFDP1, CAST,
SYBU, REG1B, PTPRN2, SERPINB8, DCT, MUC4, PRB1, PSMB3, COLEC12, RUBCNL, PIP4K2C, STX18, DPEP1, SFN, NPAS2, BASP1, RELN, PRB4, XPO7, ISG20, TLR4, B4GALT4, BIK, SNHG32, SERINC5,
CLCA4, COX7A2, THBS1, ASRGL1, PLTP, JAG1, TSPAN3, ADAP1, TSPO, BPIFA1, AK4, CCL20, TUBB3, MACIR, RAB11FIP1, ACTA2, TSPAN1, ATP8B1, ATP6V1A, STATH, OSTF1, CFD, PIGR, VIL1
